Gene set: CIITA KD human GSE25987 sample 811
Species: Homo sapiens
Database: Enrichr library Gene Perturbations from GEO
Study: GSE25987
Set type: genes differentially expressed after knockdown, knockout, mutation or overexpression of the named gene
Resource: http://www.ncbi.nlm.nih.gov/geo/

Up-regulated or higher (320):
PTTG1, GPI, IFI16, CDK4, CS, NDUFA13, LOC100505937, TUBB3, PDZD11, B2M, UQCRQ, NUS1, ARHGDIA, S100A11, MRPL12, DHRS7, LINC00621, EIF3G, GTF3A, CDC37, COX7A2L, RPLP1, SERPINA6, TUBB, TRMT112,
FIBP, PRDX6, CYB5R2, CSRP1, PRKAG1, RPL26, QTRT1, LCP1, RPL18, HBE1, ICAM1, LAPTM5, MRPL54, TEX19, RNASEK, POLR2L, LOC100505497, PABPC4, ATP5MC1, SNHG16, SDF4, SNX10, LTAP1, RPS15, TXNDC5,
RPL7A, MICOS13, UQCRC1, FAF2, NUS1P3, NDUFS3, IMP3, HADHB, TRMT5, MT-CO2, VDAC1, MRPL34, FGF13, HNRNPC, TRAP1, RPS7, QARS, H4C3, NHP2, RPLP0P6, DNAJA1, RAD23A, HLA-DRB5, GPX4, CD3D,
CKS2, HLA-DQA1, ATP6AP1, ALDOA, ATIC, GDI2, JPT1, LSM7, IL2RG, IFITM2, PSMC3, GNB1, COPS3, F8A1, PFKM, HSP90B1, ENO1, H3P6, UBAC1, HYOU1, UBE2M, CAPNS1, HLA-DRA, PSMD14, CBX1,
RPL36, HLA-DRB1, MRPL42, TPT1, IL2RB, RPSA, MRPL23, RPS2, CCT4, IARS2, SH3BGRL3, MSRA, SSR2, TAGLN2, MYL6B, MRPL3, DDOST, RTN1, MRPL17, SND1, RPL10, RPL4, KARS1, HSPA5, ALDH18A1,
TMX2, NTAQ1, CIAO2B, HLA-C, SNRPB, ATP5F1B, IER2, COA6, OAZ1, BSG, ATOX1, GEMIN6, ARPC5, LAMTOR1, CMC2, AK3, KPNA2, EIF2S3, EYA2, HARS1, HSPH1, PPT1, HLA-G, EIF4A1, TIMP1,
EEF1A1, LOC729218, MT-CO1, MTHFD1, HNRNPA3, SPARC, IFITM1, AP2S1, STOML2, PFN1, MT-ND3, HLA-A, MAGEB2, CLTA, APRT, DHRS2, TUBA1B, UQCR11, EIF3K, RPS3, ABHD17A, EIF4B, TMSB10, UXT, CREG1,
SRM, VIM, CLSTN1, SPCS1, SNU13, PTPRO, MINPP1, SLC25A46, IL1R2, FTL, RPS23, GNB2, SCP2, RPL8, YWHAG, NAA20, NIP7, HSPA8, SCO1, HLA-B, HSPB1, SQOR, SNRNP25, NDUFA3, H3-3B,
TMEM135, EIF3I, GRPEL1, RRM1, RNPEP, RPS3A, MRPS24, WDR18, ECI2, EEF2, C12orf57, FBL, TUBB4B, CCNI, DCAF6, AHCY, CHCHD2, TMBIM6, MT-ND2, GPX1, COX7A2, MMP12, EPRS1, EEF1A2, PKM,
RPL18AP3, MPC2, IL32, RAP1B, BCAP31, MYDGF, SLC25A5, TPO, CD48, BATF, PSMA7, RPL34, SSRP1, SLC25A6, HNRNPA1P10, EIF3E, IL21R, UFD1, ARPC2, SKP1, ECD, PTGES3, PSMG1, ACOT7, MT-ATP6,
BATF3, OST4, IGKC, TSPAN13, LGALS1, FAM89A, GPN3, PNRC1, DANCR, NOP10, EBI3, CA9, CCL5, SLC25A3, TMED7, UBL5, TSG101, MT-ND4, PARP1, RPS9, NDUFB9, TUBA1C, MCU, ARL2, CYBC1,
LYRM4, NPM1, S1PR1, CLPP, HIGD1A, TARS1, CD70, CHCHD10, RPLP0, COMMD1, TCL1A, HSP90AB1, IMP4, COPZ1, WDR83OS, ALYREF, NUSAP1, VCP, TMEM147, EIF2A, MRPL24, ILF2, YWHAE, PPIA, RPL21,
SCAMP3, PSMB3, KYNU, PSMG2, UBE2L6, MRFAP1, MRPS27, TP53BP2, ILK, TIMM17A, CD83, ZMPSTE24, CAPN2, PFKP, BAG1, ARL6IP5, EIF4G2, ADSL, COX8A, ACTB

Down-regulated or lower (280):
DBI, TTLL12, RPS26, NDUFA12, GAS5, ASNS, DENND5A, CPSF7, ATP5PF, PKD1P1, EIF2S2, HNRNPH1, SLIRP, PRDX3, RPL38, ERH, LDHB, FSCN1, UBP1, UBA2, PGAM1, PRRC2C, DDX21, PSMA6, RPL14,
SNRNP200, UQCRFS1, SYNE3, GAGE12E, TENM2, PTBP1, CHST2, PPA1, HNRNPH3, HDHD5, KANSL2, MAML1, RPL30, FTH1, HK1, CPSF3, NIPSNAP3A, C12orf75, NAE1, RPL5, UBA52, SOD1, PAXIP1, MTHFD2, RPL13AP6,
LSM5, SEM1, CCAR1, NAP1L1, SEC11C, VBP1, EZH2, SNRPD2, PLS3, MZT2A, HNRNPK, ECH1, RUMY4, AKR1B1, RPL31, PTGER4, BIRC2, RPS11, INSIG2, UBA3, INSIG1, UBE2E1, BTBD1, C19orf53, USP1,
MAGOH, UBE2E3, GNL3, RPS12, RPS28, ATP5MF, DDIT4, CCL20, IDI1, NBPF14, TXNDC17, NCAPG2, RPS18, NDUFB3, HMGN3, EEF1B2, MZT2B, JTB, RPL19, ANP32B, NDUFA1, DUSP11, RPS20, NBPF9, FABP5,
XPO1, ACTG1, RPS19, PSMA4, NDUFB1, SH3BGRL, NDC1, ATP5ME, MELK, MCM6, RPL24, NDUFV2, MKNK2, HMGN1, NPTN, PRDX4, S100A10, BNIP3, MTX2, RSPH1, GCSHP5, COPS9, RBBP7, FTH1P5, RPL22,
DUT, MIX23, PSMC4, FDPS, HK2, RPS14P3, BCL2A1, RPL27A, MND1, RPL22L1, TNFAIP8, LOC145694, RPS8, AARS1, DDX5, FAM162A, HMG20A, ATP5F1E, UBC, BMI1, DNMT1, PRPS2, MSMO1, UQCR10, NBPF15,
RPL41, CDC7, NARS1, RPL9, GAGE12I, BNIP3L, HMGCS1, COXFA4, NDUFB11, RAB9A, RFC4, LMNB1, TFRC, FAU, MORF4L1, NACA, LDHA, GAGE8, VPS52, EEF1E1, UQCRH, RTRAF, TMA7, NOP58, CALM2,
RPL3, SGO1, MAGEA4, KTN1, PRR11, TBK1, RPL7, EIF1, SRGN, GBE1, GAGE5, MARCKS, RPS25, OSTC, DEK, PNRC2, PSMC5, PIERCE2, SRP14, RPS4X, FAM171A1, HMGB2, HPRT1, IRF2BPL, WDR45B,
TMEM243, RPS6KA3, MAK16, TMSB4X, RPL28, RAB8A, TOP2B, BASP1, PCLAF, CTNNB1, PEBP1, HMGB1, CDK2AP1, YWHAQ, TOPBP1, GMNN, GAGE12C, TALDO1, PCNA, SSX2B, RPL35, SNRPF, RPS27, SLC38A2, RPS5,
FSTL3, DPM1, H2AZ1, C11ORF48, HMGB3, ATP5MK, SNRPE, ABHD3, RPL11, RLIM, FAM107B, RPL6, TMEM258, CBX6, RPS16, UBB, EIF4H, SH3KBP1, RPS15A, PSAT1, GON7, SRSF9, OPHN1, TMEM123, HINT1,
GAGE3, HNRNPA2B1, RAN, SNHG6, PABPC3, UBD, TRIM28, GARS1, PTMA, MAGEA9B, ATF4, SLTM, RAB5IF, GAR1, MED15, SCD, ARF1, SNHG1, H2BC12, NDUFB5, CCDC47, EIF3H, CCDC167, NDUFAB1, PDCD10,
RPL36AL, NFKBIA, LY75, HMGN2, MXI1
